Organism: Homo sapiens
Source: Enrichr library LINCS L1000 Chem Pert
Set type: genes differentially expressed after treatment with a drug or compound
Resource: https://clue.io/

Up-regulated or higher (24):
- PCBD1 (pterin-4 alpha-carbinolamine dehydratase 1)
- CROCCP3 (CROCC pseudogene 3)
- IREB2 (iron responsive element binding protein 2)
- MPP3 (MAGUK p55 scaffold protein 3)
- PPIA (peptidylprolyl isomerase A)
- ETF1 (eukaryotic translation termination factor 1)
- OGFRL1 (opioid growth factor receptor like 1)
- PPFIBP2 (PPFIB scaffold protein 2)
- CD4 (CD4 molecule)
- EFCAB11 (EF-hand calcium binding domain 11)
- GNL3L (G protein nucleolar 3 like)
- FGFR4 (fibroblast growth factor receptor 4)
- PTPN6 (protein tyrosine phosphatase non-receptor type 6)
- PODNL1 (podocan like 1)
- FMO5 (flavin containing dimethylaniline monoxygenase 5)
- ULK2 (unc-51 like autophagy activating kinase 2)
- PRPF18 (pre-mRNA processing factor 18)
- PPP6R1 (protein phosphatase 6 regulatory subunit 1)
- ITGB5 (integrin subunit beta 5)
- SIGLEC8 (sialic acid binding Ig like lectin 8)
- EPAS1 (endothelial PAS domain protein 1)
- RBPMS (RNA binding protein, mRNA processing factor)
- SPICE1 (spindle and centriole associated protein 1)
- MARS1 (methionyl-tRNA synthetase 1)

Down-regulated or lower (35):
AGL, ANKRD12, BCR, BRD4, CD53, CD81, CDC14B, CDH2, CLN3, CRB1, CXXC1, ENPP1, EP300, EPS8, EYA2, FLT1, FOSL1, FPR2, HCG4, HLA-DRA, IPO7, ITGB3, MAPK9, NPBWR2, NR2F6,
NTRK2, PMP22, PMPCA, PNLIPRP2, POLE2, RARB, RETREG2, ST3GAL6, TOP2A, TSEN2

Set: CPC012 ASC 24H-BRD-K98731749-10.0
